# fenbufen-4279

Organism: Homo sapiens
Source: Harmonizome dataset CMAP Signatures of Differentially Expressed Genes for Small Molecules
Set type: small molecule perturbation
Association: gene-small molecule associations by differential expression of gene following small molecule perturbation
Measurement: gene expression by microarray

Increased expression (100):
CD58, C19orf73, FOLH1, CHRNA2, DNMT3A, IRX4, HNRNPH1, MSX2, HEYL, LAT2, PCDHGA8, FLI1, RGS14, CYRIB, ZSCAN18, RAP2B, CASZ1, NELL2, ARVCF, GRB7, DNAJA4, PCDHB3, POPDC2, KCNAB2, CLCN7,
NCF4, SNTB1, SH3GL3, ACAN, PLK3, ACO2, MYOC, PKP3, ATP11A, GVINP1, RIBC2, PTPN21, ALDH1L1, ERN1, TNFRSF25, COBLL1, GPNMB, CLDN10, RUNDC3A, EDN1, IRF4, KLF4, DAO, CCZ1, ABO,
ING4, MTA2, NEAT1, ITGA7, CLTCL1, PML, PLA2G2A, PTGDS, DEFA5, PDLIM5, SMAD6, H2AC4, ADGRB2, LOC100294391, SERPINA7, RAB6B, CSN3, ZBTB7A, ING1, CDH19, ACOT11, EPM2A, SRRT, N4BP2L1, EIF2S3,
UPK3B, ARSL, KDR, HSPA6, STRA6, GK, CLTA, RXRB, OVOL1, SLC22A14, ZSCAN2, BBC3, PRSS22, RHOT2, MAPK8, RRP12, MRNIP, KRT17, HMGB3P1, SLC66A1, GCNT1, SOCS3, EIF5A, GPR17, PPP1R37

Decreased expression (95):
- PDP1 (pyruvate dehydrogenase phosphatase catalytic subunit 1)
- FGF23 (fibroblast growth factor 23)
- GLDC (glycine decarboxylase)
- IREB2 (iron responsive element binding protein 2)
- CHM (CHM Rab escort protein)
- TIGD6 (tigger transposable element derived 6)
- ZNF675 (zinc finger protein 675)
- NABP1 (nucleic acid binding protein 1)
- PDE12 (phosphodiesterase 12)
- KIRREL1 (kirre like nephrin family adhesion molecule 1)
- ZNF711 (ZFX family zinc finger ZNF711)
- SREK1IP1 (SREK1 interacting protein 1)
- EHF (ETS homologous factor)
- ZFHX2 (zinc finger homeobox 2)
- EGR2 (early growth response 2)
- ALPK1 (alpha kinase 1)
- ANKH (ANKH inorganic pyrophosphate transport regulator)
- PPP1R9A (protein phosphatase 1 regulatory subunit 9A)
- MMP3 (matrix metallopeptidase 3)
- ATG10 (autophagy related 10)
- CD68 (CD68 molecule)
- UGCG (UDP-glucose ceramide glucosyltransferase)
- STX17 (syntaxin 17)
- ACSS3 (acyl-CoA synthetase short chain family member 3)
- SPIN1 (spindlin 1)
- NR1D2 (nuclear receptor subfamily 1 group D member 2)
- XPNPEP3 (X-prolyl aminopeptidase 3)
- PTER (phosphotriesterase related)
- CHRNA9 (cholinergic receptor nicotinic alpha 9 subunit)
- RNF126P1 (ring finger protein 126 pseudogene 1)
- CDH7 (cadherin 7)
- EGLN3 (egl-9 family hypoxia inducible factor 3)
- AK5 (adenylate kinase 5)
- H1-3 (H1.3 linker histone, cluster member)
- MGC12488
- ITK (IL2 inducible T cell kinase)
- POGLUT1 (protein O-glucosyltransferase 1)
- SMG1 (SMG1 nonsense mediated mRNA decay associated PI3K related kinase)
- USP20 (ubiquitin specific peptidase 20)
- H2BC11 (H2B clustered histone 11)
- HELLS (helicase, lymphoid specific)
- SLC44A1 (solute carrier family 44 member 1)
- TM6SF1 (transmembrane 6 superfamily member 1)
- CCNT1 (cyclin T1)
- SKI (SKI proto-oncogene)
- ABI3BP (ABI family member 3 binding protein)
- WWC2 (WW and C2 domain containing 2)
- RPA4 (replication protein A4)
- SMAD5 (SMAD family member 5)
- ZNF702P (zinc finger protein 702, pseudogene)
- SEMA4D (semaphorin 4D)
- H2AC11 (H2A clustered histone 11)
- TANC2 (tetratricopeptide repeat, ankyrin repeat and coiled-coil containing 2)
- ELAVL2 (ELAV like RNA binding protein 2)
- MIS18BP1 (MIS18 binding protein 1)
- BACH2 (BACH transcriptional regulator 2)
- ENTPD5 (ectonucleoside triphosphate diphosphohydrolase 5)
- SCG5 (secretogranin V)
- YOD1 (YOD1 deubiquitinase)
- AGO3 (argonaute RISC catalytic component 3)
- CBL (Cbl proto-oncogene)
- PCDHA9 (protocadherin alpha 9)
- FAM184A (family with sequence similarity 184 member A)
- NFAT5 (nuclear factor of activated T cells 5)
- MACF1 (microtubule actin crosslinking factor 1)
- H1-4 (H1.4 linker histone, cluster member)
- PRKAB2 (protein kinase AMP-activated non-catalytic subunit beta 2)
- SUZ12P1 (SUZ12 pseudogene 1)
- GLS2 (glutaminase 2)
- ZNF770 (zinc finger protein 770)
- LRP2 (LDL receptor related protein 2)
- FOXN2 (forkhead box N2)
- DCBLD2 (discoidin, CUB and LCCL domain containing 2)
- POLL (DNA polymerase lambda)
- FBXO22 (F-box protein 22)
- LIPG (lipase G, endothelial type)
- ZNF124 (zinc finger protein 124)
- LYRM9 (LYR motif containing 9)
- MED31 (mediator complex subunit 31)
- TEAD1 (TEA domain transcription factor 1)
- BTBD8 (BTB domain containing 8)
- MUC3B (mucin 3B, cell surface associated)
- ATG16L1 (autophagy related 16 like 1)
- HOXC5 (homeobox C5)
- KCNN1 (potassium calcium-activated channel subfamily N member 1)
- USP36 (ubiquitin specific peptidase 36)
- CREB5 (cAMP responsive element binding protein 5)
- TGFBRAP1 (transforming growth factor beta receptor associated protein 1)
- LOC100127972
- HIVEP3 (HIVEP zinc finger 3)
- TMEM260 (transmembrane protein 260)
- ASAP1-IT1 (ASAP1 intronic transcript 1)
- ZNF442 (zinc finger protein 442)
- CEP295 (centrosomal protein 295)
- LMNB1 (lamin B1)
